Organism: Mus musculus
Source: Enrichr library RNAseq Automatic GEO Signatures Mouse
Set type: genes differentially expressed between conditions of a GEO RNA-seq study

Up-regulated or higher (250):
1500009L16Rik, 1700001O22Rik, 2900026A02Rik, 9030619P08Rik, Abca4, Ablim1, Actr3b, Adgra3, Adgrg1, Adgrl4, AI661453, Ak4, Akr1c12, Akr1c13, Alpk3, Angpt1, Angptl2, Ankrd13b, Arhgef5, Armcx1, Armcx4, Arnt2, B4galnt4, Bcl2, Bicdl1,
Bok, C1qtnf6, Ca12, Cabcoco1, Camk2a, Camk2b, Casp12, Ccdc149, Ccdc40, Ccm2l, Ccnjl, Cd320, Cd34, Cd96, Cdca7l, Cdk18, Cdk6, Cfap20dc, Chlsn, Cish, Clec4d, Clec4e, Col16a1, Col4a1, Col4a2,
Cox4i2, Cpa3, Crispld1, Crtap, Csgalnact1, Ctla2a, Ctsg, Cul7, Cxxc5, Cyp11a1, Cyp2j6, Cyp2j9, D430019H16Rik, D630039A03Rik, Dipk1b, Dkkl1, Dlk1, Dnmt3b, Dpy19l3, Dpysl3, Dst, Dtnbp1, Dusp18, Echdc3, Egfl7,
Egln3, Ehd3, Elapor2, Elovl6, Emcn, Emilin2, Enkur, Epb41l4b, Erg, Evpl, Exoc3l2, Eya2, F2rl3, Fam171a1, Fgd5, Fkbp1a, Frmd6, Fut8, Fzd6, Gabarapl1, Galk1, Galnt5, Galnt6, Gata3, Gcsh,
Gfi1, Gimap1, Gimap6, Gimap8, Gjb5, Gm10384, Gm12033, Gng12, Gpr176, H1f10, Hadh, Hmga2, Homer3, Hoxa9, Hspa12b, Id1, Ifitm1, Impdh1, Inka1, Insyn1, Islr, Itga6, Itgb4, Itih5, Jakmip1,
Kbtbd13, Kcnab2, Kcnh2, Kcnk5, Kcnq5, Kctd1, Klhl4, Krt18, Laptm4b, Lck, Lrp12, Ltbp3, Lzts2, Macroh2a2, Mamdc2, Maml3, Maoa, Matn2, Mboat1, Mcoln2, Mdfi, Mdga1, Meis1, Mlkl, Msrb3,
Mtap, Mtfr2, Muc13, Mycn, Myct1, Myl10, Mylk, Ncam2, Ncs1, Ndrg2, Nfe2, Ninj1, Nkg7, Nlrc3, Myc, Nrgn, Nynrin, Ociad2, Otos, Pam, Pawr, Pcbp4, Pear1, Pgam1, Pgk1,
Pglyrp2, Phgdh, Pim1, Pim2, Plch1, Ccn3, Pomgnt2, Ppic, Prdm5, Prickle1, Psat1, Psg17, Ptk7, Ptprcap, Pwwp4b, Rab37, Rab38, Rasef, Rbfox2, Rbpms, Rcor2, Retsat, Ripk3, Robo4, Rps13-ps1,
Rrp1b, Runx1, Scarf1, Sdc2, Sh2d5, Shmt1, Sirt3, Slc22a3, Slc24a3, Slc39a4, Slc68a1, Slc75a1, Slc7a6, Slc7a8, Socs2, Sorbs3, Spns2, Srd5a1, Srgn, Srl, Srm, Stau2, Syde2, Tas1r1, Thbs3,
Thy1, Timp3, Tmem237, Tmprss7, Tnfsf11, Tpi1, Tppp, Trgc1, Trgc2, Trgc4, Trgj2, Trim13, Trim47, Tshz2, Tspan4, Ttll7, Txnrd1, Uchl1, Usp44, Vat1, Vdr, Ydjc, Zbtb12, Zdhhc8, Zfp184

Down-regulated or lower (250):
Ccdc170, Carmil1, Igkj1, Igkv12-98, Ighv1-54, Ighv8-12, Sesn3, Ighv14-2, Ccr7, Gm5431, Ighv5-17, Igkv12-44, Ly6d, Ifi203, Ctsh, Foxo1, Dnah2, Cd40, Nrep, Nudt17, Igkv3-2, Samhd1, Igkv4-80, Igkv1-122, Iglv1,
Iglv2, P3h2, Ikzf3, Itgad, Ighv6-3, Igkj4, Ighv7-3, Ighv13-2, Stac2, Ighv1-22, Pid1, Pou2f2, Ighj2, Iglv3, Skil, Igkj2, Clec2g, Zfp36l1, Igkv5-48, Gpr155, Col27a1, Igkv14-100, H2-M2, Gm8369, Ddr1,
Cd3e, Usp18, Sdc1, Hap1, Stard9, Fcrl6, Pgap1, Abca9, Bmp2k, Dnmt3a, Slco5a1, Tlr1, Igkv2-112, Igkv3-5, Xcl1, Mx2, Adgrl3, Nr4a3, Ighj3, Celf4, Clec10a, Ccl5, Igkv13-85, Cd209a, Igkv2-109,
Setbp1, Oas1b, BC094916, Ighv1-64, Oas1a, Iglc2, Dock4, Heatr9, Scpep1, Cd79a, Ptgfrn, Ighv2-9-1, Igkv4-58, Scn2b, Hpgd, Ighv5-4, Ighv1-52, Lmtk2, H2-T23, St8sia1, Mzb1, Iglc3, Ighv5-9-1, Cadm3, Ighv3-8,
Igkv4-61, Zfyve28, Il4i1, Xdh, Fgr, Igkv6-13, Cd209c, Ighv1-18, Cd8a, Adamdec1, Rnf213, Relb, Ighv2-9, Fyb1, Plxnc1, Sirpd, Clec4b1, Igkv14-126, Sirpb1c, Pdzd4, Cd22, Ptchd1, Arhgap39, Igkv6-20, Pot1b,
Cd209b, Ighv11-2, Ifi44, Ifi213, Ighv1-7, Lyst, Scn4b, Parp14, Ighv3-1, Cd209d, Igkv6-14, AI607873, Blk, Bend4, Ighv1-15, Ighg3, Dexi, Fbrsl1, Gbp9, St8sia6, Ighv14-1, Prdm1, Igkv12-41, Fscn1, Klrd1,
Igkv8-28, Oasl1, Ly9, Carmil3, Tbc1d17, Pakap, Ifi27l2a, Fcmr, Igkv4-63, Rel, Igkv4-90, Oas2, Art2a, Iglc1, Gfpt1, Pou6f1, Mxd1, Abca6, Wfdc17, Ighv10-3, Ighv2-2, Gm7609, AC182748.2, Nfkb2, Rnf150,
Oas3, Sdc4, Oas1h, Mndal, Klri2, Tmem131, Igkv10-94, Fap, Ighv1-78, Ampd3, Igkc, Sema6d, Slfn8, Ceacam15, Kcnd1, Ms4a1, Sidt1, Ehf, Trps1, Chst10, Lpp, Ighv1-62-2, Gm4956, Ccr3, Il9r,
Pou2af1, Ighv3-5, Jchain, Helz2, Igkv16-104, Vmn2r90, Cacnb3, Rtl5, Etv3, Nipal1, Gpr152, Slc15a3, Ighv1-82, Irf4, Rnf186, Ighv1-39, Igkv9-124, Cyria, Ifih1, Igkv4-57, Aplp2, Cabp4, Mrc1, Il2rb, B230217C12Rik,
Ighv1-19, Irf9, Xaf1, Slc37a2, Oas1g, Igkv8-21, Ptpro, Bcl11a, Fcrl1, Birc3, Spib, Ighv1-55, Adgre4, Rab3il1, N4bp2l1, Adam11, Dnajb14, Herc6, Cd19, Zc3h12d, Kynu, Clec4g, Stra6l, Arl5c, Pla2g4f

Set: Haploinsufficiency Transforms Flt3-Itd Fully-Penetrant GSE77846 1
Study: GSE77846
